Hexylcaine
Homo sapiens, Enrichr library LINCS L1000 Chem Pert Consensus Sigs

Set type: genes differentially expressed after treatment with a drug or compound
Resource: https://maayanlab.cloud/sigcom-lincs/#/Download

Up-regulated or higher (243):
F2RL1, LYZ, ITIH2, HS2ST1, IGFBP4, ATP6V1D, TGFBR2, CDCP1, HAUS2, IFI16, ADCY1, BACH2, MAP7, KRT15, CCDC88A, SCRN1, VPS28, TOX3, ABCC2, FGD6, CRYBG1, GALNT12, HP, CA2, AHNAK,
CDH1, KCNN2, TSPAN12, PLCG2, DIP2C, MFAP2, CDK14, TESC, PRR11, SMPDL3A, CLDN1, NAGK, PLA2G2A, FUBP1, SOBP, RGS10, SPON1, APOC3, FLNB, TUBB2A, F5, LAMB1, PPOX, AHNAK2, CXCL9,
GSTA4, ITGA6, PRC1, TNC, DDX3X, HNRNPA2B1, COBL, FOXA2, SHTN1, CTR9, HNRNPH3, EZR, TMEM97, MYO5C, ALB, PERP, IDO1, FEN1, PAWR, GLB1L2, LGR4, RBP1, SYT17, CD2AP, AOPEP,
TFF1, PACSIN3, LPP, BTAF1, NR2F1, TM9SF3, S100P, HGD, NDUFS2, AP5M1, FA2H, DOCK4, CPB2, PODXL, HIRA, NUP62CL, NPIPB3, CYP3A5, MXRA5, ZNF721, NTS, PON3, SCD, SERPINB5, STEAP3,
PALLD, FABP5, HLA-DOB, SNX10, UBE3B, LRRC15, MUC5B, UCP2, GREB1, CEBPZ, MAF, RAB25, TFF3, ADGRG2, DUSP6, RUFY3, GSTA1, MAT2A, CARD10, COL1A2, LUM, MMP12, RAMP1, CELSR1, DNAJC12,
EFNA1, PID1, BPHL, CEMIP, STX1A, TDO2, CHUK, ASF1A, AXIN1, DEGS1, ASRGL1, CYP1B1, GRB14, SYBU, APOA2, ACAT2, PPP1R14B, COG7, CNPY3, SPA17, VGLL4, CST1, WEE1, TF, PSD3,
TMEM158, IRF8, DDB1, FEM1B, CAND1, FBXW12, STEAP1, INPP5F, COL6A3, TBC1D30, DLG5, HMG20B, PCSK1, QPCT, PTPRN2, DTL, SPEN, SCAF8, AHSG, ZNF160, PAXBP1, PLSCR4, RTN1, TBC1D4, ASGR1,
HOXC6, CCDC68, AFP, C4BPB, NAV3, MGP, ATP8B1, DCX, CYP2E1, GALNT3, DST, SACM1L, MARCKSL1, KCTD12, CDK1, CXADR, RNF128, PAH, ABHD6, EPB41L4B, RET, ATP10D, HACD3, ST3GAL6, PHLDA2,
PLEK2, MMP11, TBC1D8, TCN1, PSMD2, FAIM, SPON2, MLPH, RBM25, SRD5A1, XPNPEP1, GPR37, SGPP1, CCR2, P3H2, APOH, TDG, TMEM14A, PRKD3, POSTN, ALCAM, IGFBP1, NAT1, CLTC, CLIC4,
HSD17B6, TFAP2C, CLK2, RAB27A, DPY19L1, TM4SF4, SPOCK1, TRPM4, ASS1, SUPV3L1, TCF7, PXDN, FBXO11, PWP1, GMDS, SERPIND1, TRIM29, SERPINA1

Down-regulated or lower (247):
ALDH6A1 MT1G HSPA1A MT1HL1 PIM2 SORBS3 GULP1 POLR1D HERPUD1 CLC TNNC1 SPRR3 CEACAM6 ITGAM KRT5 FHL1 VWF PLEKHA5 BSG VAMP2 CSRP1 KLF2 RPIA IFI6 TNS1
PLAGL1 E2F2 OLFM4 ZBTB16 CXCL14 MZB1 GLUL CHMP4A ADA2 RIPOR2 G6PD MDK LYPLA1 AMOTL2 CLU SEL1L3 KLF13 OSBPL9 RNASE1 PNPLA2 IL7R CHRNA9 MT1E BMP2 EMP3
PER1 OPTN CFB PLBD1 ADIPOQ KRAS STUB1 SORT1 MT1X CRIP2 PIK3IP1 PRSS8 SLC16A1 IGHMBP2 IL13RA2 JCHAIN RSL1D1 ARMCX1 TNNT1 FKBP11 SSR4 NR1H2 FXYD1 EIF1AY MCAM
SERHL2 SPART GPRC5B STOM RASGRP1 BST2 AZU1 ID1 TNS3 PPP1R15A LPAR1 FOLR1 FLNA GIMAP6 DNAJA3 CRIP1 DLC1 GTF3A CASP10 IFITM2 PHYH RPS4Y1 HSD17B11 PRDM1 CD53
LOX PPBP SH3BGR GDF15 TRIP6 MAP2 LY75 COL4A5 GRINA TPM2 CD52 CFD CD320 VAMP7 IL6 LEPR GPR143 UXT BTG1 KDM5D XBP1 THBS1 TWIST1 POLR2I CSGALNACT1
PARVB RYR1 GLS MEIS1 EIF4EBP1 FEZ1 ICAM2 NSA2 RCAN2 TIMM9 FAM117A KCNJ2 TXNIP SPINK2 MXI1 GYG1 SLC2A5 IGFBP6 HMOX1 PCP4 MXRA7 MCOLN1 WDR45 ZNF91 EIF5A
ISG20 LCN2 GPI BCL3 MECOM HEXB TGFB1I1 IFITM3 ZNF331 DDIT3 EPHX1 G0S2 STC2 PRDX4 TARP KLF9 OSER1 NES IFITM1 TGFB1 PLN CRTAP MYBPC2 CPA3 PLEKHB1
GSTP1 BTG2 ABCA8 CRYAB PTP4A3 UCHL1 AKR1C3 IDS GPX3 CFH NCK2 CEBPB ACP5 MYLIP SPRY1 CYBB UFM1 MT1F CKMT2 MSX1 FAM110B EGR1 MYH10 PFKFB3 S100A9
CTSG TENT5A DDIT4 ALG5 GABARAPL1 GTPBP8 CFI CRISP3 LDHB DKK3 ITGA7 LPL CYTIP VTCN1 PIP5K1B LAGE3 GGH ZNF430 LAPTM4B PDGFD GNAS POU2AF1 AIDA JMJD6 EIF5
HPRT1 AQP1 CEP57 LDOC1 CAP2 LGALS3 CCNG1 ACKR3 FIS1 CRBN EGR3 SLC15A2 ZEB2 PIK3R1 HOPX DUSP5 EFEMP1 GPD1L TFPI ASNS ATP1A2 MT1H
